# Sulfaphenazole-1695 mg/kg in Water-Rat-Liver-5d

Organism: Rattus norvegicus
Source: Enrichr library DrugMatrix
Set type: genes differentially expressed in rat or human cells and tissues after a compound
Resource: https://ntp.niehs.nih.gov/drugmatrix/

Up-regulated or higher (321):
Aanat, Abcb6, Abcc3, Abhd14b, Abhd8, Abi1, Acaa1b, Acaa2, Acox1, Acox2, Acsm2, Acta2, Adh1c, Adi1, Afg3l2, Auh, Ak3, Akr1a1, Akr1c14, Akr1d1, Akr7a3, Alad, Alas1, Aox1, Ap2m1,
Apoa1, Apoa2, Arf5, Asgr2, Asic3, Tat, Atf3, Atosa, Atp5f1d, Atp5mc1, Atp5mc2, Atp5pb, Azgp1, Bcap31, Bkgd, Bsg, Btg2, C1qbp, C4bpa, Ca5a, Cacybp, Calm3, Canx, Cavin3, Ccs,
Cd14, Cd63, Cebpa, Ces1c, Ces1e, Cfl1, Chka, Cidea, Cldn3, Clpp, Clu, Cmbl, Comt, Cops9, Creg1, Crem, Cstb, Cth, Ctsd, Ctsl, Cxcl9, Cyb5a, Cycs, Cyp1a2, Cyp2c11,
Cyp2c22, Cyp2c6, Cyp3a18, Cyp3a23-3a1, Cyp3a9, Cyp51, Dcxr, Decr1, Degs1, Dhrs1, Dlat, Dnajc3, Uox, Dohh, Dstn, Dynll2, Ebpl, Eci3, Ehhadh, Eif4ebp1, Emc3, Enc1, Ephx1, Ephx2, Erp29,
Ethe1, Fah, Fam3a, Fh, Fkbp1a, Fmo3, Ftcd, Gadd45a, Gamt, Gck, Gclc, Gclm, Gda, Gfm1, Ghdc, Glyatl2, Grpel1, Gsr, Gsta2, Gstm1, Gsta3, Gstt1, Gstt3, Haao, Hadhb, Herpud1,
Hhex, Higd2a, Hikeshi, Hmgcr, Hmox1, Hnrnpa1, Hoga1, Hpn, Hprt1, Hsd17b12, Hsd17b6, Hspb8, Hspe1, Iah1, Idh3g, Ifrd1, Il1rap, Immt, Insig2, Irf9, Isyna1, Itpa, Katnbl1, Pnp, Lamp2,
Lamtor1, Lcat, Lgals8, LOC120101643, LOC302085, Lrpprc, Lrrfip2, Lurap1l, Manba, Mapk6, Masp2, Mcrip2, Me1, Mfsd2a, Mgst1, Mif, Mpst, Mrpl16, Mrpl17, Mrps18b, Mrps30, Mrps31, Mrps5, Mrps9, Mvd,
Ndel1, Ndufaf8, Nedd8, Nherf1, Nipsnap1, Nit1, Nme1, Npm1, Nqo1, Nr1h4, Nr3c1, Nudc, Oas1k, Odc1, Orm1, P4hb, Pbld1, Pdia3, Pdia4, Pdlim1, Pebp1, Pecr, Pef1, Pelo, Pgam1,
Pgap6, Pgk1, Pgrmc1, Plin3, Pnpla2, Pnpt1, Pnrc1, Pold4, Ppa1, Ppm1a, Ppp2r1b, Ppp4r3a, Prdx1, Prdx2, Proc, Prps1, Psma1, Psma2, Psma4, Psma5, Psma6, Psmb2, Psmb3, Psmb7, Psmc1,
Psmc4, Psmc5, Psmd11, Psmd13, Psmd2, Psmd3, Psmd4, Psmd5, Psmd6, Psmd9, Psme2, Pxmp4, Rab11a, Rdh16, Rex1bd, Rexo2, RGD1564906, RGD1565157, Rheb, Rnf139, Rnf5, Rraga, RT1-Da, S100a9, Sar1b,
Sc5d, Sccpdh, Sdf2l1, Sds, Sec11a, Sec22b, Selenbp1, Serpini2, Shmt2, Sigmar1, Slc22a1, Slc22a18, Slc25a20, Slc25a3, Slc27a2, Slc2a2, Slc38a2, Slc39a4, Slc3a2, Slc48a1, Slc5a7, Snx3, Sod1, Sod2, Sqor,
Srsf5, Srxn1, Ssr2, Stbd1, Stradb, Suclg1, Sult1b1, Tacr1, Taldo1, Tcea3, Tfrc, Timm13, Timm23, Tln2, Tmed9, Tmem14c, Tmem205, Tmem97, Tmt1a, Tnfrsf12a, Tpm4, Tpsb2, Tpt1, Trap1, Trappc6a,
Tsku, Tst, Ube2b, Ube2l6, Ufsp2, Ugdh, UGT1A6, Ugt2b15, Upb1, Uqcrc2, Usp14, Usp5, Vps29, Wbp2, Wdr45, Ywhah, Zfp189, Zfp354a, Zfp36, Zwint

Down-regulated or lower (279):
Aadac, Aadat, Abca8a, Abcb11, Abcc6, Acad8, Acadl, Acads, Acly, Adora3, Adtrp, Agxt2, Ahcy, Alas2, Alb, Alcam, Aldh3a2, Aldh6a1, Amfr, Anapc11, Anapc5, Ang, Ankrd13c, Ankrd46, Apcs,
Apoa5, Apoc1, Apoe, As3mt, Asgr1, Atp5f1a, Atp5f1c, Atp5mc3, Atp5mf, Atp6v1h, Avpr1a, Babam2, Bckdhb, C13h1orf115, C1s, C2, C3, C4bpb, C9, Ca3, Ccdc126, Ccl6, Cd302, Cdc50a, Cdh1,
Cdo1, Cdv3l1, Cela1, Cfi, Churc1, Clp1, Clpx, Cog2, Copb2, Cox7b, Cp, Crot, Ctsf, Cul3, Cxcl12, Cxxc5, Cyp2a2, Cyp4f6, Cyp7a1, Ddc, Dgat2, Dio1, Dlc1, Dpys, Dram2,
Echdc2, Eef1b2, Ei24, Enpp1, Erlin1, Etfb, F10, Fabp1, Fabp7, Fads2, Fam98a, Fasn, Fbxo9, Fbxw5, Fcgrt, Fcna, Fetub, Fmo1, Fndc3a, Fth1, G0s2, G6pc1, Gbe1, Gc, Gckr,
Gk, Glul, Gne, Gnmt, H1f0, Hacl1, Hadh, Hal, Hao2, Hmgn1, Hnrnpm, Hp, Hsd17b10, Hsd17b2, HSD3B, Hspa8, Htra1, Ibsp, Icam1, Igfbp3, Ip6k1, Isca2, Itih3, Itih4, Jade1,
Kank1, Kcna2, Kdelr2, Kynu, Lage3, Ldha, Ldhal1, Lhpp, Lipc, Lman1, Lmbrd1, LOC100125365, Lrp1, Ltap1, Lypla1, Macrod1, Map2k5, Marchf6, Mat1a, Mgat4b, Mgmt, Mogs, Mpc1, Mpnd, Mrpl15,
Mrpl28, Mrps23, Mrps33, Msl2, Msrb1, Mtarc2, Naxd, Ndufa3, Ndufa5, Ndufb11, Ndufb5, Ndufb7, Ndufb8, Nfe2l2, Nit2, Nme2, Nnt, Npc2, Nrep, Nsdhl, Nt5e, Oaf, Osgin1, Pacc1, Pah,
Papss2, Pccb, Pck1, Pcolce, Pdia5, Pemt, Pfdn5, Phb2, Pigr, Pitpnb, Pklr, Plbd2, Plcg1, Plpp3, Pmpca, Pc, Pon1, Pon2, Pop5, Ppp1r3c, Prdx4, Prkd3, Prodh2, Prph, Pts,
Pttg1ip, Pxmp2, Rab29, Rarres2, Rbbp7, Rbm8a, Rbp1, Rcl1, Reln, RGD1561181, RGD1565889, Rida, Rnase4, Rnaset2, Rpl10, Rpl23, Rpl32, Rpl39, Rpl6, Rps11, Rps17, Rps19, Rps20, Rps6, Rps8,
S100a16, Selenof, Selenop, Selenow, Serp1, Serpina11, Serpina3c, Serpina3m, Serpina3n, Serpind1, Serping1, Slc22a7, Slco2b1, Snw1, Sparc, Spp2, Srd5a1, St3gal6, Stac3, Stard10, Stat2, Stt3b, Sult1a1, SULT1C1, Sult1e1,
Sult2a1, Swi5, Sypl1, Tbca, Tcp1, Tgoln2, Tmed7, Tmem256, Tmem50a, Tsc22d1, Tuba1b, Tubb4b, Txnip, Tyrobp, Ugp2, Uqcrh, Urod, Use1, Uxt, Vegfa, Vkorc1, Vtn, Washc3, Wbp1l, Wfdc2,
Xpo7, Yipf1, Zfand6, Zfp36l1
